Gene list: cyclic adenosine monophosphate-2969
Species: Homo sapiens
Database: Harmonizome dataset CMAP Signatures of Differentially Expressed Genes for Small Molecules
Set type: small molecule perturbation
Association: gene-small molecule associations by differential expression of gene following small molecule perturbation
Measurement: gene expression by microarray

Increased expression (100):
ADA2 ADORA3 ANKRD6 AP1M2 AREG ATG10 ATP11A BCL7A BCR BRF2 C5 CACNB1 CAMSAP2 CAPN3 CCL20 CCR2 CD180 CDC14A CDC42BPA CDK16 CEP164 CLCN4 CLN3 COBLL1 COL7A1
DHRS12 ENG EXOG F5 FAM3A FCMR FKBP5 FLT3 FMO5 FSTL3 GCFC2 GLG1 HCFC1R1 HUS1 IFIT5 IFT38 IL1R2 INPP4A KAT8 KLHL28 MBNL2 METRN MR1 NLRP1 NOC4L
OAZ3 OBSL1 OR1D2 PALLD PARP16 PCNX2 PDE12 PER1 PIK3R1 PKN2 PMFBP1 PRPF18 PRSS53 PSMD11 PSTPIP2 PTCRA RAB6B RASGRP2 RCHY1 RET RGS10 RHBDF2 RHOD RO60 RPL13
RPL13P5 RPS2 SIRT4 SKP2 SLC13A3 SLC16A3 SLC24A1 SLC25A44 SMAD3 SNAPC2 SOCS2 SRC TBC1D8 THBS1 TNFRSF13B TNS1 TSC22D3 TUBA3C ULK2 USP20 VPS50 WAPL XIST ZNF154 ZNRD2

Decreased expression (98):
- MOCOS (molybdenum cofactor sulfurase)
- ASPSCR1 (ASPSCR1 tether for SLC2A4, UBX domain containing)
- GDPD3 (glycerophosphodiester phosphodiesterase domain containing 3)
- RPL23AP32 (ribosomal protein L23a pseudogene 32)
- RECQL4 (RecQ like helicase 4)
- CES3 (carboxylesterase 3)
- DNMBP (dynamin binding protein)
- RNF122 (ring finger protein 122)
- HLA-DMA (major histocompatibility complex, class II, DM alpha)
- FER (FER tyrosine kinase)
- PCYOX1 (prenylcysteine oxidase 1)
- CD3D (CD3 delta subunit of T-cell receptor complex)
- USB1 (U6 snRNA biogenesis phosphodiesterase 1)
- VCPIP1 (valosin containing protein interacting protein 1)
- FGF9 (fibroblast growth factor 9)
- XKR8 (XK related 8)
- CD101 (CD101 molecule)
- ACP6 (acid phosphatase 6, lysophosphatidic)
- MAP3K11 (mitogen-activated protein kinase kinase kinase 11)
- SLC68A1 (solute carrier family 68 member 1)
- NHERF1 (NHERF family PDZ scaffold protein 1)
- EXOSC1 (exosome component 1)
- H2BC17 (H2B clustered histone 17)
- ANKRD13C-DT (ANKRD13C divergent transcript)
- MICAL3 (microtubule associated monooxygenase, calponin and LIM domain containing 3)
- MX1 (MX dynamin like GTPase 1)
- TSPYL2 (TSPY like 2)
- C5AR1 (complement C5a receptor 1)
- PROCR (protein C receptor)
- H2AC25 (H2A clustered histone 25)
- GPR27 (G protein-coupled receptor 27)
- HIVEP3 (HIVEP zinc finger 3)
- KLRG1 (killer cell lectin like receptor G1)
- EVA1B (eva-1 homolog B)
- H1-4 (H1.4 linker histone, cluster member)
- MAP3K14 (mitogen-activated protein kinase kinase kinase 14)
- NUPR1 (nuclear protein 1, transcriptional regulator)
- ZNF76 (zinc finger protein 76)
- ACOX2 (acyl-CoA oxidase 2)
- ZNF222 (zinc finger protein 222)
- KLHL27 (kelch like family member 27)
- CLSPN (claspin)
- CRELD1 (CRELD disulfide isomerase 1)
- ZNF552 (zinc finger protein 552)
- C1orf21 (chromosome 1 open reading frame 21)
- OXCT2 (3-oxoacid CoA-transferase 2)
- SREBF1 (sterol regulatory element binding transcription factor 1)
- STEEP1 (STING1 ER exit protein 1)
- TRNAU1AP (tRNA selenocysteine 1 associated protein 1)
- GABRB2 (gamma-aminobutyric acid type A receptor subunit beta2)
- MAK (male germ cell associated kinase)
- RNF126P1 (ring finger protein 126 pseudogene 1)
- SCAMP5 (secretory carrier membrane protein 5)
- CDKN1A (cyclin dependent kinase inhibitor 1A)
- MAP6D1 (MAP6 domain containing 1)
- CRY2 (cryptochrome circadian regulator 2)
- P2RX5 (purinergic receptor P2X 5)
- NDE1 (nudE neurodevelopment protein 1)
- TAS2R10 (taste 2 receptor member 10)
- TMEM184C (transmembrane protein 184C)
- TEDC2 (tubulin epsilon and delta complex 2)
- MRNIP (MRN complex interacting protein)
- CCL2 (C-C motif chemokine ligand 2)
- DNASE1L1 (deoxyribonuclease 1 like 1)
- STBD1 (starch binding domain 1)
- CHAC1 (ChaC glutathione specific gamma-glutamylcyclotransferase 1)
- SARS2 (seryl-tRNA synthetase 2, mitochondrial)
- CYP20A1 (cytochrome P450 family 20 subfamily A member 1)
- BNC2 (basonuclin zinc finger protein 2)
- A1CF (APOBEC1 complementation factor)
- SALL2 (spalt like transcription factor 2)
- RND1 (Rho family GTPase 1)
- GSDMD (gasdermin D)
- LOC390998
- CCDC71 (coiled-coil domain containing 71)
- PGPEP1 (pyroglutamyl-peptidase I)
- CLGN (calmegin)
- ZCWPW1 (zinc finger CW-type and PWWP domain containing 1)
- LTC4S (leukotriene C4 synthase)
- HDAC7 (histone deacetylase 7)
- CCL27 (C-C motif chemokine ligand 27)
- RPL23AP7 (ribosomal protein L23a pseudogene 7)
- IFNA14 (interferon alpha 14)
- ACADS (acyl-CoA dehydrogenase short chain)
- TBC1D19 (TBC1 domain family member 19)
- FCGR1A (Fc gamma receptor Ia)
- APOBR (apolipoprotein B receptor)
- CBL (Cbl proto-oncogene)
- RHOB (ras homolog family member B)
- FOSB (FosB proto-oncogene, AP-1 transcription factor subunit)
- SLC25A28 (solute carrier family 25 member 28)
- H4C4 (H4 clustered histone 4)
- FGL2 (fibrinogen like 2)
- SERINC5 (serine incorporator 5)
- ZNF747 (zinc finger protein 747)
- FBXL7 (F-box and leucine rich repeat protein 7)
- PITX2 (paired like homeodomain 2)
- MXD3 (MAX dimerization protein 3)
